Organism: Homo sapiens
Source: Enrichr library LINCS L1000 Chem Pert
Set type: genes differentially expressed after treatment with a drug or compound
Resource: https://clue.io/

Up-regulated or higher (54):
BAG3, IER5, ATF4, EAF2, BTG1, TGFBI, SERPINH1, HSPA5, CHAC1, IGLJ3, S100P, SRC, DNAJB9, DNAJB1, PPP1R15A, HSPA1A, ARHGEF2, IGKV4-1, ID1, POLG2, IGKC, IGHM, PSCA, SMOX, DDIT3,
HSP90B1, HMOX1, PRAME, HSPA6, AKR1C3, CBS, FOLR1, RAD9A, MSMB, IGKV3-20, HSPA8, IGKV1-5, IGL, GUSBP11, PLAC8, IGHD, POU2AF1, NPR3, HSPH1, HYOU1, DNAJB4, HPSE, DNAJA1, JMJD6, IFI44L,
IGLV2-23, SDF2L1, HERPUD1, IGLV3-19

Down-regulated or lower (54):
TMEM45A TGFBR3 PLN FZD7 CCND2 SPP1 FHL1 CCN2 TAGLN PLA2G2A EPCAM CDC42 SCGB2A2 AREG GPNMB SDC1 HOPX TSPAN12 HOXA10 TIPARP MYO5C GPX3 CCN1 GRB14 CPE
RAB25 CXCL12 SERPINA1 ADAMTS1 SLC1A1 APOLD1 CRYAB ENO1 PHLDA2 KRT15 FABP4 DPYSL3 COL14A1 DUSP6 RNF128 SDC2 HES1 CRIP2 TNC TACSTD2 ARPP19 ANOS1 MYBL1 CD24 DKK3
GREM1 HOXA5 TBX2 HOMER1

Set: LJP005 MDAMB231 3H-radicicol-10
